Organism: Homo sapiens
Source: Enrichr library LINCS L1000 Chem Pert
Set type: genes differentially expressed after treatment with a drug or compound
Resource: https://clue.io/

Up-regulated or higher (108):
C5, ARHGAP35, FMO2, IGF1R, KNG1, FST, BRCA2, DHX38, CLEC4A, RTN3, GLIPR1, JUN, DCAF10, DHRS12, NCR3, EIF3A, JPT2, COQ8A, PTMA, CYP51A1, MTMR7, GPER1, EPOR, NSUN5, RRP8,
F7, CRY2, ATG5, CASP6, EBP, CCNB1, DRD2, PGGHG, NEU2, HIGD2A, CYP4A11, C2CD5, PLCE1, CENPN, CES2, GINS3, CD4, SYNE2, ADAM23, BIRC2, DYNC2LI1, ACTB, ACSBG2, DUSP7, RELB,
ZNF821, TRAPPC3, DCAF11, CD164, ASGR2, CBLL1, ACOX1, HIGD1B, PRY, JAG2, CCL25, ADCYAP1, NPRL3, DNAH3, ARID4B, CEP76, FERMT2, CDHR1, ADH5, EAF2, FOXN3, DENR, ITGBL1, BTF3P11, ALMS1,
NR4A2, CAPN10, SLC27A3, NBR1, ADCK2, GNAI3, ZNF862, WASHC3, ADGRE5, NRXN3, ERLIN1, CPD, DDX52, ARIH1, ZNF83, CTRL, CCNC, XPO7, AMFR, HSD17B11, AKAP13, ASRGL1, MAP2K2, ACD, ADAP1,
FRZB, MEIS3P1, EDAR, GAR1, DHX9, CHML, CACNA1G, EDA

Down-regulated or lower (72):
- ACTB (actin beta)
- ADAR (adenosine deaminase RNA specific)
- AIMP2 (aminoacyl tRNA synthetase complex interacting multifunctional protein 2)
- APBB2 (amyloid beta precursor protein binding family B member 2)
- API5 (apoptosis inhibitor 5)
- ATF7IP (activating transcription factor 7 interacting protein)
- ATN1 (atrophin 1)
- ATP2A3 (ATPase sarcoplasmic/endoplasmic reticulum Ca2+ transporting 3)
- BAHCC1 (BAH domain and coiled-coil containing 1)
- BPESC1 (blepharophimosis, epicanthus inversus and ptosis candidate 1)
- C6orf62 (chromosome 6 open reading frame 62)
- CACNA1I (calcium voltage-gated channel subunit alpha1 I)
- CADM4 (cell adhesion molecule 4)
- CCDC15 (coiled-coil domain containing 15)
- CCND3 (cyclin D3)
- CD84 (CD84 molecule)
- CDC14B (cell division cycle 14B)
- COBLL1 (cordon-bleu WH2 repeat protein like 1)
- COL4A1 (collagen type IV alpha 1 chain)
- COPZ1 (coat protein complex I subunit zeta 1)
- CORO1A (coronin 1A)
- CRYZL1 (crystallin zeta like 1)
- CTDSP1 (CTD small phosphatase 1)
- DNAJC1 (DnaJ heat shock protein family (Hsp40) member C1)
- DNMT1 (DNA methyltransferase 1)
- DTNB (dystrobrevin beta)
- ENPP1 (ectonucleotide pyrophosphatase/phosphodiesterase 1)
- ETV5 (ETS variant transcription factor 5)
- F11R (F11 receptor)
- FKBP4 (FKBP prolyl isomerase 4)
- GABRE (gamma-aminobutyric acid type A receptor subunit epsilon)
- GCNT3 (glucosaminyl (N-acetyl) transferase 3, mucin type)
- GDI2 (GDP dissociation inhibitor 2)
- GGA2 (golgi associated, gamma adaptin ear containing, ARF binding protein 2)
- GNA15 (G protein subunit alpha 15)
- GULP1 (GULP PTB domain containing engulfment adaptor 1)
- H2BC8 (H2B clustered histone 8)
- HLF (HLF transcription factor, PAR bZIP family member)
- HLTF (helicase like transcription factor)
- HROB (homologous recombination factor with OB-fold)
- ID4 (inhibitor of DNA binding 4)
- IKBKE (inhibitor of nuclear factor kappa B kinase subunit epsilon)
- IL13RA1 (interleukin 13 receptor subunit alpha 1)
- LDB3 (LIM domain binding 3)
- LPGAT1 (lysophosphatidylglycerol acyltransferase 1)
- MTCL1 (microtubule crosslinking factor 1)
- MTHFD2 (methylenetetrahydrofolate dehydrogenase (NADP+ dependent) 2, methenyltetrahydrofolate cyclohydrolase)
- MYBL2 (MYB proto-oncogene like 2)
- NOSIP (nitric oxide synthase interacting protein)
- NPEPL1 (aminopeptidase like 1)
- NQO2 (N-ribosyldihydronicotinamide:quinone dehydrogenase 2)
- PKLR (pyruvate kinase L/R)
- PLXNA1 (plexin A1)
- PPAN (peter pan homolog)
- PPID (peptidylprolyl isomerase D)
- PPP1R14B (protein phosphatase 1 regulatory inhibitor subunit 14B)
- PRLH (prolactin releasing hormone)
- PSG6 (pregnancy specific beta-1-glycoprotein 6)
- RAB11FIP2 (RAB11 family interacting protein 2)
- REEP4 (receptor accessory protein 4)
- RGS5 (regulator of G protein signaling 5)
- RPA1 (replication protein A1)
- RPL18 (ribosomal protein L18)
- RPN1 (ribophorin I)
- RREB1 (ras responsive element binding protein 1)
- SKIC2 (SKI2 subunit of superkiller complex)
- SLC3A2 (solute carrier family 3 member 2)
- SOX11 (SRY-box transcription factor 11)
- SPEN (spen family transcriptional repressor)
- TBPL1 (TATA-box binding protein like 1)
- WNT7A (Wnt family member 7A)
- WSB2 (WD repeat and SOCS box containing 2)

Set: CPC006 AGS 6H-valdecoxib-177.6
